# guanethidine-1554

Organism: Homo sapiens
Source: Harmonizome dataset CMAP Signatures of Differentially Expressed Genes for Small Molecules
Set type: small molecule perturbation
Association: gene-small molecule associations by differential expression of gene following small molecule perturbation
Measurement: gene expression by microarray

Increased expression (98):
USF2 CCNL2 MYCL WDR48 ACOT11 ENOSF1 TBC1D22A HEG1 UBE2NL PDCD4 SCARB2 ELMO2 LSM5 SEC31B NFKBIL1 RAB4B TMEM63A PNPLA4 UBE2L3 DSN1 GNB3 ICA1 EML2 SIRT6 CHAF1A
ZSCAN32 CHD1L PRDM2 RRP9 ATP2A3 CHAC1 CYTH1 TEDC2 MDC1 KCNQ1 ABL2 TPI1 NCKIPSD PPARD BABAM2 NR4A3 AMBRA1 MACIR RTF2 ZGPAT MAP4 NADK TRAIP ATP11A GOT2
ADGRA2 TINF2 MGAT1 BCAT1 UNC119B CORO2A OGFOD2 PELP1 ELAC2 SUGP1 PIEZO1 TRAPPC9 MBOAT7 ARID4A CYB561 NUCB1 CORO7 ELK1 RIN3 NLE1 DDX17 TMSB4Y MYO1C MOCS2 ACAA2
NOC2L CATSPERZ TECPR2 LINC00339 TCAF1 SLC23A2 LMTK1 RNF41 MALT1 BPNT2 DUSP2 RHOT2 PCIF1 TRAF3IP2 SNX19 G3BP1 HOMER1 DIDO1 PTPN18 ARL4C MMP25 PPP1R10 PPAT

Decreased expression (99):
DUSP12 KIFBP STEAP3 ZNF12 TAC3 CISD1 MINDY1 TPCN1 DDIT3 PRCC ASB13 PARP12 VPS54 EDAR TRHDE STK39 ASAP1 GORASP1 MCTP1 CCDC6 IFIT3 TLE5 INPP5F MICB ENDOG
COA7 LXN OCEL1 DNAJC3 CACNA2D3 GUSBP3 MCAT TUBA3C WDR5B SREK1 DENND4A GMPPB ZNF652 MBOAT2 TSEN2 NACA4P MGC12488 IFIT1 STAR PJA2 TRAPPC11 WDR82 APOBR BEX1 ANXA3
ZW10 MATK COMMD10 ALPK1 SLN LRIF1 ATXN2 NCAPH CD302 CNP JAK1 RLIG1 ACVR1 TBL1XR1 PWP2 TOP2B RIOX1 PAQR3 RPUSD2 KIAA0894 ZNF274 RGP1 ZNF573 PHACTR4 ZNF768
DNM1L ADAT1 HACD2 UBE3C MFSD11 MITF FGD1 PCMTD2 SCPEP1 SP3 KYAT1 GCHFR MLLT11 CSTF3 BTK DEF8 BCL7B RPAP1 SLC6A13 PAFAH1B3 UPF2 ZNF529 WDR7 TSR2
